CPC014 PC3 6H-ct-incb-10.0
Homo sapiens, Enrichr library LINCS L1000 Chem Pert

Set type: genes differentially expressed after treatment with a drug or compound
Resource: https://clue.io/

Up-regulated or higher (23):
- TALDO1 (transaldolase 1)
- ARSD (arylsulfatase D)
- NRIP3 (nuclear receptor interacting protein 3)
- LOXL3 (lysyl oxidase like 3)
- KCNQ2 (potassium voltage-gated channel subfamily Q member 2)
- ITPR1 (inositol 1,4,5-trisphosphate receptor type 1)
- PRR15L (proline rich 15 like)
- CNMD (chondromodulin)
- TBC1D1 (TBC1 domain family member 1)
- COPS7B (COP9 signalosome subunit 7B)
- ARHGAP19 (Rho GTPase activating protein 19)
- AKR1B1 (aldo-keto reductase family 1 member B)
- COPS8 (COP9 signalosome subunit 8)
- TLE3 (TLE family member 3, transcriptional corepressor)
- BICD2 (BICD cargo adaptor 2)
- CYP51A1 (cytochrome P450 family 51 subfamily A member 1)
- NPAS1 (neuronal PAS domain protein 1)
- KLHL26 (kelch like family member 26)
- TANC2 (tetratricopeptide repeat, ankyrin repeat and coiled-coil containing 2)
- HUNK (hormonally up-regulated Neu-associated kinase)
- ATP6V0A1 (ATPase H+ transporting V0 subunit a1)
- ZNF768 (zinc finger protein 768)
- ARHGAP22 (Rho GTPase activating protein 22)

Down-regulated or lower (12):
- ABCC8 (ATP binding cassette subfamily C member 8)
- BEX4 (brain expressed X-linked 4)
- BGN (biglycan)
- CDKN2D (cyclin dependent kinase inhibitor 2D)
- FH (fumarate hydratase)
- GDI2 (GDP dissociation inhibitor 2)
- KIAA0753 (KIAA0753)
- NRAS (NRAS proto-oncogene, GTPase)
- RAB11FIP2 (RAB11 family interacting protein 2)
- RRN3 (RNA polymerase I transcription factor RRN3)
- STAT3 (signal transducer and activator of transcription 3)
- TMEM267 (transmembrane protein 267)
